Set: BRD-K19220233_JNK-9L_MDAMB231_24_h_3.33_um
Species: Homo sapiens
Database: Harmonizome dataset LINCS L1000 CMAP Signatures of Differentially Expressed Genes for Small Molecules
Set type: small molecule perturbation
Association: gene-small molecule associations by differential expression of gene following small molecule perturbation
Measurement: gene expression by L1000 assay

Increased expression (113):
- ATP5F1E (ATP synthase F1 subunit epsilon)
- RGS5 (regulator of G protein signaling 5)
- ADIRF (adipogenesis regulatory factor)
- GPM6A (glycoprotein M6A)
- SELENOP (selenoprotein P)
- AHCY (adenosylhomocysteinase)
- HSPA6 (heat shock protein family A (Hsp70) member 6)
- DKK3 (dickkopf Wnt signaling pathway inhibitor 3)
- GUCY1A1 (guanylate cyclase 1 soluble subunit alpha 1)
- DSTN (destrin, actin depolymerizing factor)
- NUPR1 (nuclear protein 1, transcriptional regulator)
- PLTP (phospholipid transfer protein)
- PROS1 (protein S)
- LTBP3 (latent transforming growth factor beta binding protein 3)
- C1QA (complement C1q A chain)
- FIS1 (fission, mitochondrial 1)
- ENPP2 (ectonucleotide pyrophosphatase/phosphodiesterase 2)
- CYB5A (cytochrome b5 type A)
- GUCY1B1 (guanylate cyclase 1 soluble subunit beta 1)
- TSPAN7 (tetraspanin 7)
- PTHLH (parathyroid hormone like hormone)
- CFD (complement factor D)
- HMOX1 (heme oxygenase 1)
- ADH1B (alcohol dehydrogenase 1B (class I), beta polypeptide)
- CD52 (CD52 molecule)
- MXI1 (MAX interactor 1, dimerization protein)
- MYC (MYC proto-oncogene, bHLH transcription factor)
- SCGB1A1 (secretoglobin family 1A member 1)
- LGMN (legumain)
- PIK3IP1 (phosphoinositide-3-kinase interacting protein 1)
- SLC6A8 (solute carrier family 6 member 8)
- ADAMTS1 (ADAM metallopeptidase with thrombospondin type 1 motif 1)
- ICAM1 (intercellular adhesion molecule 1)
- VWF (von Willebrand factor)
- TSPAN12 (tetraspanin 12)
- THY1 (Thy-1 cell surface antigen)
- A2M (alpha-2-macroglobulin)
- LYZ (lysozyme)
- TFPI2 (tissue factor pathway inhibitor 2)
- SF1 (splicing factor 1)
- SPON2 (spondin 2)
- 1060P11.3
- TTC3 (tetratricopeptide repeat domain 3)
- LRRC17 (leucine rich repeat containing 17)
- CXCL8 (C-X-C motif chemokine ligand 8)
- NBL1 (NBL1, DAN family BMP antagonist)
- ACKR3 (atypical chemokine receptor 3)
- MAFB (MAF bZIP transcription factor B)
- AQP1 (aquaporin 1 (Colton blood group))
- ZFPM2 (zinc finger protein, FOG family member 2)
- LAMP2 (lysosome associated membrane protein 2)
- GNAS (GNAS complex locus)
- ERBB4 (erb-b2 receptor tyrosine kinase 4)
- GPX1 (glutathione peroxidase 1)
- CLU (clusterin)
- HLA-DQA1 (major histocompatibility complex, class II, DQ alpha 1)
- CD84 (CD84 molecule)
- ME1 (malic enzyme 1)
- XIST (X inactive specific transcript)
- GUK1 (guanylate kinase 1)
- GPX3 (glutathione peroxidase 3)
- NR4A2 (nuclear receptor subfamily 4 group A member 2)
- BACE2 (beta-secretase 2)
- FOLR1 (folate receptor alpha)
- GPR137B (G protein-coupled receptor 137B)
- SFTPC (surfactant protein C)
- FTH1 (ferritin heavy chain 1)
- PRKCB (protein kinase C beta)
- AKR7A3 (aldo-keto reductase family 7 member A3)
- VWA5A (von Willebrand factor A domain containing 5A)
- PCBP2 (poly(rC) binding protein 2)
- SERPINF1 (serpin family F member 1)
- SPEN (spen family transcriptional repressor)
- FBLN1 (fibulin 1)
- RGCC (regulator of cell cycle)
- LAMP1 (lysosome associated membrane protein 1)
- MT1F (metallothionein 1F)
- IDS (iduronate 2-sulfatase)
- MN1 (MN1 proto-oncogene, transcriptional regulator)
- CCL20 (C-C motif chemokine ligand 20)
- FHL1 (four and a half LIM domains 1)
- IL7R (interleukin 7 receptor)
- IGFBP3 (insulin like growth factor binding protein 3)
- DEFA4 (defensin alpha 4)
- PTGS1 (prostaglandin-endoperoxide synthase 1)
- TYROBP (transmembrane immune signaling adaptor TYROBP)
- GPNMB (glycoprotein nmb)
- ALDOC (aldolase, fructose-bisphosphate C)
- PTPRC (protein tyrosine phosphatase receptor type C)
- SPON1 (spondin 1)
- CYP2J2 (cytochrome P450 family 2 subfamily J member 2)
- KLHL24 (kelch like family member 24)
- ISYNA1 (inositol-3-phosphate synthase 1)
- CAMK2N1 (calcium/calmodulin dependent protein kinase II inhibitor 1)
- VEGFD (vascular endothelial growth factor D)
- IL1R1 (interleukin 1 receptor type 1)
- RARRES2 (retinoic acid receptor responder 2)
- GADD45B (growth arrest and DNA damage inducible beta)
- ATF3 (activating transcription factor 3)
- AIF1 (allograft inflammatory factor 1)
- SMYD3 (SET and MYND domain containing 3)
- HOXA5 (homeobox A5)
- UQCR11 (ubiquinol-cytochrome c reductase, complex III subunit XI)
- NUCB1 (nucleobindin 1)
- PRKAR2B (protein kinase cAMP-dependent type II regulatory subunit beta)
- TP53TG1 (TP53 target 1)
- EGR1 (early growth response 1)
- ITM2C (integral membrane protein 2C)
- CPE (carboxypeptidase E)
- TGFBI (transforming growth factor beta induced)
- TPP1 (tripeptidyl peptidase 1)
- OLFM1 (olfactomedin 1)
- ALDH5A1 (aldehyde dehydrogenase 5 family member A1)

Decreased expression (64):
ASXL2, ATP10D, ATP1A1, ATP1B1, BLMH, BMP4, CALML5, CCNA2, CDC25B, CDK7, CEACAM5, CEACAM6, CST1, DDX3Y, DKK1, EED, EIF4E, ENTPD4, FEN1, HMGB3, KCNN4, KDM5D, KIF20A, KRT15, LASP1,
MAP4K4, MARCKS, MCM3, MELK, MSH6, MYO10, PCNA, PDS5A, PIP4K2B, POSTN, POU2AF1, PPFIBP2, PPP1CC, PSMG1, RASA1, RBBP4, RGS4, RNPS1, S100A7, SIX2, SLC16A3, SLC2A3, SNRNP40, SOX9, SPINK1,
SPP1, TCN1, TLR4, TMPO, TMX4, TRAM2, TXLNA, USP1, USP7, VCAN, VOPP1, XPO1, XPO7, ZNF638
